Set: Autologous Microgratf Healing Erk-Induced GSE123829 1
Species: Mus musculus
Database: Enrichr library RNAseq Automatic GEO Signatures Mouse
Study: GSE123829
Set type: genes differentially expressed between conditions of a GEO RNA-seq study

Up-regulated or higher (250):
1700088E04Rik A4galt Abcb1b Abcc4 Abhd17c Acer2 Acp3 Acsbg1 Adora2b Ahsa2 AI606181 Akr1b8 Alas1 Angptl4 Areg Arg2 Arhgap22 Arid3a Bcl2l15 Bcl3 Bdkrb1 Bdkrb2 Bhlhe22 Bid Birc3
Blcap Blvrb Bmp2k Ccl2 Ccl20 Ccl5 Ccl7 Cd14 Cd40 Cdv3 Cemip Cep43 Cflar Ch25h Col5a3 Csf2 Csf3 Cxcl1 Cxcl16 Cxcl2 Cxcl3 Cxcl5 Cyp27b1 Cyp7b1 Denr
Dio2 Dlgap4 Dnmt3l Dram1 Dusp10 Dusp16 Eaf1 Egln3 Ell2 Ereg Errfi1 Ets1 F2rl1 Fam20c Fjx1 Fosl1 Garem2 Gbp2 Gch1 Gclm Rgs16 Gdnf Gfra2 Ggct Glrx
Gm15280 Gm5526 Gm6158 Gper1 Gpr68 Gpr84 Grem1 Grpel2 Gsap Gsdmd Gstp1 Gstp2 Gsr H2-K1 H2-Q4 H2-T10 H2-T22 Hcar2 Hivep2 Hmga1 Hmga1b Hmox1 Ier3 Ikbke Il11
Il1a Il1rl1 Il6 Itgb3 Itpripl2 Jun Kcnn3 Kif2a Lamc2 Lce1g Lhfpl2 Lif Limd2 Lratd1 Lrig1 Lrrc8d Lrrfip2 Mafg Map3k6 Map3k8 Map4k4 Mapk11 Mapk13 Mapk6 Mapkapk2
Mdm2 Mfhas1 Micall2 Mllt11 Mmp10 Mmp12 Mmp13 Mmp1b Mmp3 Mmp9 Msi2 Mt2 Nabp1 Neurl3 Nfe2l2 Nfkb1 Nfkb2 Nfkbia Nfkbib Nfkbie Nfkbiz Ngf Nlrp3 Nod2 Nos2
Ntaq1 Oacyl Odc1 Pcdhga8 Pdpn Penk Pgd Phlda1 Pip4p2 Plau Plek Plk3 Plscr1 Pnp Ppard Prdx1 Prdx6 Prnd Procr Prpf38b Psmd11 Ptges Ptgs2 Ptpn12 Ptpn22
Ptpre Pvr Rab20 Rab32 Rbms1 Rbpj Rela Relb Rffl Rhbdf2 Riox2 Rnd1 Rnf183 Rnf19b Rnf213 RP24-560O24.2 Rrad Rsrc2 Sack1c Sat1 Sema4b Sema7a Serpinb2 Sh2d5 Sik3
Slc11a2 Slc22a4 Slc25a25 Slc25a37 Slc2a6 Slc7a11 Slc7a2 Slco4a1 Slfn2 Slpi Smox Sod2 Spef1 Spsb1 Sqstm1 Srxn1 Stn1 Stx6 Syt7 Tbx3 Tfe3 Tfec Tgfb1 Tgif1 Tiparp
Tmem185b Tnfaip2 Tnfaip3 Tnfrsf8 Tnip1 Tomm34 Trdc Trp53 Tshz1 Tslp Ttc39c Txnrd1 U90926 Uchl1 Upp1 Vcam1 Vegfa Vegfc Vps37b Wipi2 Zc3h12a Zc3hav1 Zmynd15 Znrf1 Zwint

Down-regulated or lower (249):
Arhgef28 Tnrc18 Pde5a Eya1 Fscn1 Rasl11a Adk Kptn Gtpbp8 Spats2l Plekhg6 F8 Smad6 Tox Cacna1a Ccn5 Add3 Atoh8 Hoxc13 Klhdc8a Cav2 Tpcn2 Zfp354c Scel Tbxa2r
Tmem64 Sesn1 Greb1l Dhrs3 Il16 Limch1 Atp12a Id2 Gtf3c3 Lrrc75a Pcdhb12 Cubn Snai2 Abca6 Taf9b AI464131 Wdr19 Zfand4 Lgr5 Mrnip Rubcnl Ppp2r3a Jup Fzd8 Stambp
Pabpc4l 3300002I08Rik Hcfc2 Smad9 Fzd7 Fgfr2 Arl5a Pakap Stk26 Rrm1 Kbtbd7 Spata2l Gprin3 Sh3tc2 Gadd45g Arxes2 Zfp248 F2r Edn1 Adra1d Pwwp2b Lrrcc1 Zfp521 Asap1 Slc25a45
Mbnl1 Sertad4 Sytl2 Nfix Shroom3 Fam20a Cdc42ep1 Npat Magi3 Ctdsp2 Ranbp6 Pparg Trac Sema3d Klf3 Bdnf Apln Kctd15 Arhgap21 Ephb3 4930523C07Rik Adgrl2 Amot Tesk2 Scrn1
Strbp Apol6 Kdm4c Sorbs3 Rcan2 Plekhf1 Eln Phldb2 Rai2 Gm15899 Brdt Fam171b Bach2 Rab40b Card10 Aqp1 Pawr Kank2 Rtn4r Gca Abca9 Psd3 Eef2k Lurap1l Mef2c
Vgll3 Poc5 Wnk4 Slc26a2 Hoga1 Ctdspl Svep1 St3gal5 Nuak1 Vsir Map4k3 Rnd3 Exoc3 Kif18a Arhgap20 Lrrc4c Ap2m1-ps Thnsl2 AIM1 Adamts5 Rflnb Phka2 Spns2 Klf15 Hs3st3a1
Fzd2 Plekha7 Ndrg3 Arsi Fign BC022960 Ror1 Wnt2b Wls Sp4 Gm1866 Osr1 Zfp934 Nek7 Zfp763 Calhm5 Id3 Kcnn1 Apbb1 Glis2 Epm2a Hey2 Rpl3-ps2 Tmem119 Mrgprf
Pth1r Prkag2 Ankrd44 Naaladl2 Npr3 Foxp2 Ldb3 Tead3 Eps8l3 Slc2a3 Kif6 Haspin Large1 Drp2 Thbs1 Rgs4 Maf Pwwp3b Lfng Mylip Aph1b Sspn 2310022B05Rik Fbxw7 Tcf7l2
Arrb1 Sorbs1 Aldh6a1 Pias1 Samd5 Cacna1h Tent5b Efna5 Ppp1r3c Thpo Zfp101 Lmod1 Rxfp3 Kirrel1 Spata7 Alox12 Snta1 Hpgd Agfg2 Lrrtm2 Cables1 Mid2 Wnt4 Peli2 Gabrb1
Nap1l3 Dio3 Abat Eya4 Foxn3 Slc36a4 Sox8 Mras Zbtb8a Bicc1 Ccdc74a Hacd4 Pcdh18 Acot11 Ikzf2 Apol10b Plcl1 Arhgap29 Grin3a Tspyl4 Lrig3 Fhdc1 Dixdc1 Zfp654
